# Hydroxyurea_SW 1271

Organism: Homo sapiens
Source: Harmonizome dataset Tahoe Therapeutics Tahoe 100M Perturbation Atlas
Set type: drug perturbation
Association: gene-drug perturbation associations by differential expression of gene following drug perturbation
Measurement: gene expression by RNA-seq

Hydroxyurea perturbation in SW 1271 cell line (Tahoe Therapeutics)

Increased expression (100):
- FNDC3B (fibronectin type III domain containing 3B)
- WAC (WW domain containing adaptor with coiled-coil)
- ZNF292 (zinc finger protein 292)
- ATP13A3 (ATPase 13A3)
- PDE8A (phosphodiesterase 8A)
- TM4SF1 (transmembrane 4 L six family member 1)
- DERA (deoxyribose-phosphate aldolase)
- LCORL (ligand dependent nuclear receptor corepressor like)
- ITGA2 (integrin subunit alpha 2)
- NUP58 (nucleoporin 58)
- VIM (vimentin)
- RNF145 (ring finger protein 145)
- NAMPT (nicotinamide phosphoribosyltransferase)
- TBC1D5 (TBC1 domain family member 5)
- NPTN (neuroplastin)
- HILPDA (hypoxia inducible lipid droplet associated)
- PBX3 (PBX homeobox 3)
- ITGB1 (integrin subunit beta 1)
- PSMD14 (proteasome 26S subunit, non-ATPase 14)
- BRAF (B-Raf proto-oncogene, serine/threonine kinase)
- DNER (delta/notch like EGF repeat containing)
- CUL5 (cullin 5)
- NBAS (NBAS subunit of NRZ tethering complex)
- FNIP1 (folliculin interacting protein 1)
- SUPT3H (SPT3 homolog, SAGA and STAGA complex component)
- PARD3 (par-3 family cell polarity regulator)
- BIRC6 (baculoviral IAP repeat containing 6)
- JMJD1C (jumonji domain containing 1C)
- THSD4 (thrombospondin type 1 domain containing 4)
- P4HA1 (prolyl 4-hydroxylase subunit alpha 1)
- SEC24A (SEC24 homolog A, COPII component)
- CXCL8 (C-X-C motif chemokine ligand 8)
- MIS18BP1 (MIS18 binding protein 1)
- MARCHF6 (membrane associated ring-CH-type finger 6)
- RNF111 (ring finger protein 111)
- DGKD (diacylglycerol kinase delta)
- NR3C1 (nuclear receptor subfamily 3 group C member 1)
- TRPC4AP (transient receptor potential cation channel subfamily C member 4 associated protein)
- RAB7A (RAB7A, member RAS oncogene family)
- FXR1 (FMR1 autosomal homolog 1)
- TBK1 (TANK binding kinase 1)
- IPO11 (importin 11)
- IMMP2L (inner mitochondrial membrane peptidase subunit 2)
- SEMA3A (semaphorin 3A)
- FAF1 (Fas associated factor 1)
- MAP3K5 (mitogen-activated protein kinase kinase kinase 5)
- HERC4 (HECT and RLD domain containing E3 ubiquitin protein ligase 4)
- MIER1 (MIER1 transcriptional regulator)
- XRN1 (5'-3' exoribonuclease 1)
- RAP1B (RAP1B, member of RAS oncogene family)
- UBE2E2 (ubiquitin conjugating enzyme E2 E2)
- PRKDC (protein kinase, DNA-activated, catalytic subunit)
- FAM193A (family with sequence similarity 193 member A)
- TRIO (trio Rho guanine nucleotide exchange factor)
- MMAB (metabolism of cobalamin associated B)
- FLNB (filamin B)
- HSPA9 (heat shock protein family A (Hsp70) member 9)
- PTEN (phosphatase and tensin homolog)
- DYNLRB1 (dynein light chain roadblock-type 1)
- UBR5 (ubiquitin protein ligase E3 component n-recognin 5)
- DTNA (dystrobrevin alpha)
- ADAM17 (ADAM metallopeptidase domain 17)
- SETD5 (SET domain containing 5)
- SKIC3 (SKI3 subunit of superkiller complex)
- SYNCRIP (synaptotagmin binding cytoplasmic RNA interacting protein)
- ECT2 (epithelial cell transforming 2)
- GPBP1 (GC-rich promoter binding protein 1)
- ZFAND3 (zinc finger AN1-type containing 3)
- SEC13 (SEC13 homolog, nuclear pore and COPII component)
- PRPF8 (pre-mRNA processing factor 8)
- ZNF207 (zinc finger protein 207)
- DHX15 (DEAH-box helicase 15)
- PTPN12 (protein tyrosine phosphatase non-receptor type 12)
- ARHGAP21 (Rho GTPase activating protein 21)
- TOP1 (DNA topoisomerase I)
- CTTNBP2NL (CTTNBP2 N-terminal like)
- EGFR (epidermal growth factor receptor)
- SUCO (SUN domain containing ossification factor)
- MAP4K5 (mitogen-activated protein kinase kinase kinase kinase 5)
- WDFY2 (WD repeat and FYVE domain containing 2)
- DIAPH3 (diaphanous related formin 3)
- CNOT2 (CCR4-NOT transcription complex subunit 2)
- ERRFI1 (ERBB receptor feedback inhibitor 1)
- CMSS1 (cms1 ribosomal small subunit homolog)
- RPS21 (ribosomal protein S21)
- TNPO1 (transportin 1)
- KMT2C (lysine methyltransferase 2C)
- LRRFIP2 (LRR binding FLII interacting protein 2)
- ABL1 (ABL proto-oncogene 1, non-receptor tyrosine kinase)
- ZFYVE16 (zinc finger FYVE-type containing 16)
- RACK1 (receptor for activated C kinase 1)
- RPL23 (ribosomal protein L23)
- PRR16 (proline rich 16)
- KIAA1328 (KIAA1328)
- MARK3 (microtubule affinity regulating kinase 3)
- DPYD (dihydropyrimidine dehydrogenase)
- TCEA1 (transcription elongation factor A1)
- WDR36 (WD repeat domain 36)
- RFWD3 (ring finger and WD repeat domain 3)
- MBNL1 (muscleblind like splicing regulator 1)

Decreased expression (100):
- HSP90B1 (heat shock protein 90 beta family member 1)
- ZC3HAV1 (zinc finger CCCH-type containing, antiviral 1)
- AHNAK (AHNAK nucleoprotein)
- TMSB10 (thymosin beta 10)
- CANX (calnexin)
- YBX3 (Y-box binding protein 3)
- ATM (ATM serine/threonine kinase)
- MACF1 (microtubule actin crosslinking factor 1)
- SQSTM1 (sequestosome 1)
- CRIM1 (cysteine rich transmembrane BMP regulator 1)
- ZSWIM6 (zinc finger SWIM-type containing 6)
- RIGI (RNA sensor RIG-I)
- NPM1 (nucleophosmin 1)
- LOC112694756 (uncharaterized LOC112694756)
- SEPTIN9 (septin 9)
- RALY (RALY heterogeneous nuclear ribonucleoprotein)
- LMO7 (LIM domain 7)
- AKAP12 (A-kinase anchoring protein 12)
- DYNC1H1 (dynein cytoplasmic 1 heavy chain 1)
- HNRNPH1 (heterogeneous nuclear ribonucleoprotein H1)
- SPTAN1 (spectrin alpha, non-erythrocytic 1)
- BRD2 (bromodomain containing 2)
- KIF5B (kinesin family member 5B)
- HNRNPU (heterogeneous nuclear ribonucleoprotein U)
- HIVEP2 (HIVEP zinc finger 2)
- CD55 (CD55 molecule (Cromer blood group))
- DDX5 (DEAD-box helicase 5)
- MYH9 (myosin heavy chain 9)
- NUCKS1 (nuclear casein kinase and cyclin dependent kinase substrate 1)
- AKAP9 (A-kinase anchoring protein 9)
- KCNMA1 (potassium calcium-activated channel subfamily M alpha 1)
- TPT1 (tumor protein, translationally-controlled 1)
- SLC38A2 (solute carrier family 38 member 2)
- PTMA (prothymosin alpha)
- PALM2AKAP2 (PALM2 and AKAP2 fusion)
- TIMP2 (TIMP metallopeptidase inhibitor 2)
- PHLDB2 (pleckstrin homology like domain family B member 2)
- SAMD4A (sterile alpha motif domain containing 4A)
- CLIP1 (CAP-Gly domain containing linker protein 1)
- RDX (radixin)
- DOCK4 (dedicator of cytokinesis 4)
- POLR2A (RNA polymerase II subunit A)
- HSP90AA1 (heat shock protein 90 alpha family class A member 1)
- LMNA (lamin A/C)
- CEP250 (centrosomal protein 250)
- SERPINE1 (serpin family E member 1)
- MAP3K14 (mitogen-activated protein kinase kinase kinase 14)
- NR4A3 (nuclear receptor subfamily 4 group A member 3)
- FRMD5 (FERM domain containing 5)
- HNRNPA2B1 (heterogeneous nuclear ribonucleoprotein A2/B1)
- CHD1 (chromodomain helicase DNA binding protein 1)
- DNAJA1 (DnaJ heat shock protein family (Hsp40) member A1)
- WARS1 (tryptophanyl-tRNA synthetase 1)
- CEP350 (centrosomal protein 350)
- TRIM44 (TRIM family member 44)
- TAF7 (TATA-box binding protein associated factor 7)
- RAPGEF2 (Rap guanine nucleotide exchange factor 2)
- PHF3 (PHD finger protein 3)
- PRRC2C (proline rich coiled-coil 2C)
- IFIH1 (interferon induced with helicase C domain 1)
- CENPF (centromere protein F)
- PRKAR1A (protein kinase cAMP-dependent type I regulatory subunit alpha)
- ZCCHC8 (zinc finger CCHC-type containing 8)
- PRR11 (proline rich 11)
- OASL (2'-5'-oligoadenylate synthetase like)
- BTN3A3 (butyrophilin subfamily 3 member A3)
- FUS (FUS DNA/RNA binding protein)
- ASPM (assembly factor for spindle microtubules)
- CDK12 (cyclin dependent kinase 12)
- ASAP2 (ArfGAP with SH3 domain, ankyrin repeat and PH domain 2)
- ZBTB38 (zinc finger and BTB domain containing 38)
- NEDD4L (NEDD4 like E3 ubiquitin protein ligase)
- LRPPRC (leucine rich pentatricopeptide repeat containing)
- HMMR (hyaluronan mediated motility receptor)
- SEC16A (SEC16 homolog A, endoplasmic reticulum export factor)
- DOCK9 (dedicator of cytokinesis 9)
- OSBPL6 (oxysterol binding protein like 6)
- YTHDC1 (YTH N6-methyladenosine RNA binding protein C1)
- CDH4 (cadherin 4)
- WNK1 (WNK lysine deficient protein kinase 1)
- CD163L1 (CD163 molecule like 1)
- OGA (O-GlcNAcase)
- RBM39 (RNA binding motif protein 39)
- GNAS (GNAS complex locus)
- RABGAP1 (RAB GTPase activating protein 1)
- CPNE1 (copine 1)
- TARS1 (threonyl-tRNA synthetase 1)
- CENPE (centromere protein E)
- INTS6 (integrator complex subunit 6)
- ADAM10 (ADAM metallopeptidase domain 10)
- NIBAN2 (niban apoptosis regulator 2)
- SPECC1L (sperm antigen with calponin homology and coiled-coil domains 1 like)
- SPTBN1 (spectrin beta, non-erythrocytic 1)
- CALR (calreticulin)
- KANSL1 (KAT8 regulatory NSL complex subunit 1)
- ARL15 (ARF like GTPase 15)
- NASP (nuclear autoantigenic sperm protein)
- DIAPH1 (diaphanous related formin 1)
- KPNA4 (karyopherin subunit alpha 4)
- DDX17 (DEAD-box helicase 17)
